Organism: Homo sapiens
Source: Enrichr library LINCS L1000 Chem Pert
Set type: genes differentially expressed after treatment with a drug or compound
Resource: https://clue.io/

Up-regulated or higher (143):
AKR1B1, SHTN1, NALF1, DPYSL3, CCDC30, CLEC10A, SH3BP5, HEXB, ARIH1, ATP2C1, ZNF821, UBE2C, LOXL1, CTBP2, HNRNPAB, DMWD, ITGA4, CPN2, EPOR, ATRAID, CYTH1, HEMK1, EIF3B, CD84, JPT2,
GULP1, RTN3, ERVMER34-1, CYP51A1, FRS2, HACD3, NRTN, NOTCH1, ANP32A, PRPF18, PAX4, CTNNA1, CLN8, COPZ2, ATP2B3, NPR1, CARMIL1, BBIP1, PAX8, AKR1C1, FGF5, BOP1, BHLHE40, UBQLN2, AMACR,
CFH, HDAC6, APBA1, ADH5, CD44, C1orf35, CLDN7, CDC40, CAT, PSMB10, TRIM13, ADAP2, CACNG4, ARL6IP1, SOS2, DPT, SYNE2, CEP76, CLTB, NOP14-AS1, CHD8, AQP1, UTP14A, ELP4, HOMER2,
DCLK1, CAPN10, XPO7, C2CD5, BAHCC1, PIGF, CLDN15, ASB1, HSPA13, CACNG5, ADCYAP1, PTK2B, CNPPD1, CCDC59, ARHGEF3, CALU, TLCD3A, BMP10, CNOT1, ACTG1, CPD, ABCA5, CENPS, ABCA6, ARID5B,
DHRS7, SLC14A2, SLC27A3, FBXL12, FAM149B1, ATXN2L, PLCE1, FAM13B, AAMDC, ATP11A, SMNDC1, BNIP3L, KIF18B, BAIAP2, CCN2, LAP3, CAV2, PRCP, ASRGL1, C11orf71, CA4, HYMAI, APOE, DCTN2, HNF4G,
FAIM, CCL25, ARMC6, C5, AP2S1, BCLAF1, NRSN2, PLPBP, REEP5, DICER1, BCL2L13, ATP2B1, DPM2, CDC20, CCR9, HDGFL3, CLDND1, ALDH3A2

Down-regulated or lower (98):
AAK1, ACAP1, ADAMTS2, ALDOC, AMPD1, ANK1, APLP2, APOBEC3C, ARHGAP1, ASMT, ATF6, ATP2A3, ATP2C1, ATP5MJ, ATP6V0C, ATP6V1D, AURKB, CA12, CACNB1, CADM4, CAMK2B, CAPNS1, CCDC28A, CCDC33, CCNC,
CCND3, CD3G, CD55, CD93, CEP104, CHML, CNIH1, CNTNAP2, COG4, COL1A1, COL4A6, COMT, COX7A2, COX7B, CPB2, CREBBP, CSGALNACT2, DCTN5, DDAH2, DDX41, DEFB1, DGCR5, DNAH3, DSP, DUSP1,
EED, EEF1A2, EHD1, ELK4, ELOC, EMC8, FAM13A, FCER2, FERMT1, FEZ2, GATA2, GFPT1, GHRHR, GNA11, GPAA1, GPATCH3, GPRASP3, GRIN1, HADHA, HES1, HFE, HHLA1, HMG20B, HROB, IL16,
LRRC15, LYRM9, MYO10, NPC1, NRAS, NUP93, PPIB, PPIC, PPID, PTPN13, PYCR1, RETREG2, S100A13, SGF29, SKIC2, SLC35A1, SNHG20, TEAD3, TFDP1, TIAM1, TMCO1, WASHC5, ZNF451

Set: CPC006 MCF7 6H-importazole-60.0
